cyproheptadine-2021
Homo sapiens, Harmonizome dataset CMAP Signatures of Differentially Expressed Genes for Small Molecules

Set type: small molecule perturbation
Association: gene-small molecule associations by differential expression of gene following small molecule perturbation
Measurement: gene expression by microarray

Increased expression (98):
- KLF3 (KLF transcription factor 3)
- IDH3G (isocitrate dehydrogenase (NAD(+)) 3 non-catalytic subunit gamma)
- SRCAP (Snf2 related CREBBP activator protein)
- CA5BP1 (carbonic anhydrase 5B pseudogene 1)
- TNS1 (tensin 1)
- MED27 (mediator complex subunit 27)
- VDR (vitamin D receptor)
- MICALL1 (MICAL like 1)
- CCL4 (C-C motif chemokine ligand 4)
- SLC7A4 (solute carrier family 7 member 4)
- YJU2 (YJU2 splicing factor homolog)
- RASGRP2 (RAS guanyl releasing protein 2)
- TFE3 (transcription factor binding to IGHM enhancer 3)
- BSDC1 (BSD domain containing 1)
- PHLPP2 (PH domain and leucine rich repeat protein phosphatase 2)
- PIDD1 (p53-induced death domain protein 1)
- BMAL1 (basic helix-loop-helix ARNT like 1)
- RPS11 (ribosomal protein S11)
- SPN (sialophorin)
- STAT2 (signal transducer and activator of transcription 2)
- LTB4R (leukotriene B4 receptor)
- VAMP2 (vesicle associated membrane protein 2)
- CCR1 (C-C motif chemokine receptor 1)
- NINJ2 (ninjurin 2)
- TCP11L1 (t-complex 11 like 1)
- ITFG2 (integrin alpha FG-GAP repeat containing 2)
- DST (dystonin)
- HDLBP (high density lipoprotein binding protein)
- MTMR2 (myotubularin related protein 2)
- ZNF444 (zinc finger protein 444)
- ALDH3B1 (aldehyde dehydrogenase 3 family member B1)
- APP (amyloid beta precursor protein)
- MECP2 (methyl-CpG binding protein 2)
- ST6GALNAC4 (ST6 N-acetylgalactosaminide alpha-2,6-sialyltransferase 4)
- GOLGA2 (golgin A2)
- CASP10 (caspase 10)
- PPP2R5C (protein phosphatase 2 regulatory subunit B'gamma)
- ESS2 (ess-2 spliceosome associated protein)
- SLC35A3 (solute carrier family 35 member A3)
- ZNF224 (zinc finger protein 224)
- SPATA20 (spermatogenesis associated 20)
- CIDEC (cell death inducing DFFA like effector c)
- TNFRSF21 (TNF receptor superfamily member 21)
- TRA2A (transformer 2 alpha homolog)
- GPX2 (glutathione peroxidase 2)
- HDAC5 (histone deacetylase 5)
- ENTPD6 (ectonucleoside triphosphate diphosphohydrolase 6)
- SMAD3 (SMAD family member 3)
- COL5A3 (collagen type V alpha 3 chain)
- PIP4K2B (phosphatidylinositol-5-phosphate 4-kinase type 2 beta)
- MAPK13 (mitogen-activated protein kinase 13)
- ARL1 (ARF like GTPase 1)
- TBC1D13 (TBC1 domain family member 13)
- PIK3C2B (phosphatidylinositol-4-phosphate 3-kinase catalytic subunit type 2 beta)
- CAPN3 (calpain 3)
- RRBP1 (ribosome binding protein 1)
- BAD (BCL2 associated agonist of cell death)
- RBFOX2 (RNA binding fox-1 homolog 2)
- CEP97 (centrosomal protein 97)
- POLR2J4 (RNA polymerase II subunit J4 (pseudogene))
- CHAC1 (ChaC glutathione specific gamma-glutamylcyclotransferase 1)
- EHD1 (EH domain containing 1)
- AP1G2 (adaptor related protein complex 1 subunit gamma 2)
- MZF1 (myeloid zinc finger 1)
- GCAT (glycine C-acetyltransferase)
- FER1L4 (fer-1 like family member 4 (pseudogene))
- SH3GL1 (SH3 domain containing GRB2 like 1, endophilin A2)
- TINF2 (TERF1 interacting nuclear factor 2)
- MAPK8IP3 (mitogen-activated protein kinase 8 interacting protein 3)
- TJAP1 (tight junction associated protein 1)
- PITPNA (phosphatidylinositol transfer protein alpha)
- TTLL4 (tubulin tyrosine ligase like 4)
- ARAP1 (ArfGAP with RhoGAP domain, ankyrin repeat and PH domain 1)
- LRRK1 (leucine rich repeat kinase 1)
- GNG7 (G protein subunit gamma 7)
- YIPF2 (Yip1 domain family member 2)
- CHST2 (carbohydrate sulfotransferase 2)
- BTN3A1 (butyrophilin subfamily 3 member A1)
- HAUS5 (HAUS augmin like complex subunit 5)
- SMPD2 (sphingomyelin phosphodiesterase 2)
- ELMO2 (engulfment and cell motility 2)
- ETV5 (ETS variant transcription factor 5)
- HCFC1R1 (host cell factor C1 regulator 1)
- GPSM3 (G protein signaling modulator 3)
- PRODH2 (proline dehydrogenase 2)
- MAPRE2 (microtubule associated protein RP/EB family member 2)
- PDK2 (pyruvate dehydrogenase kinase 2)
- PAK4 (p21 (RAC1) activated kinase 4)
- SLC7A9 (solute carrier family 7 member 9)
- SSH3 (slingshot protein phosphatase 3)
- TMEM74B (transmembrane protein 74B)
- EMP2 (epithelial membrane protein 2)
- COQ7 (coenzyme Q7, hydroxylase)
- CMC4 (C-X9-C motif containing 4)
- GLRX3 (glutaredoxin 3)
- MIP (major intrinsic protein of lens fiber)
- COL10A1 (collagen type X alpha 1 chain)
- WDR48 (WD repeat domain 48)

Decreased expression (99):
ABCD3 ACSL5 ACTL6A AMMECR1 ANKRD40 AP1B1 AP5S1 APBB3 APPL1 ARL5A ATP8B4 AZI2 BPI BPNT2 BTK C11orf68 CARD9 CCNE2 CDC50A CERT1 CLPB CORO2A CRYL1 CSGALNACT2 CTNNAL1
DCTN4 DENND4A DIP2A DLD DNA2 DNAAF2 DNAJA4 DNAJC12 EGLN1 EIF2AK3 ERF FBXL4 FBXO5 FCGR2B FHL3 FLI1 FUBP3 GGH GMCL1 GNG10 GPR183 H2BC12 H2BC7 HLA-DRB1 HMGB3P1
KCNK5 KIF18A KPNA4 LIMA1 LYZ MCM10 MEX3C MTERF1 MTR MYL12A NAA50 NDE1 NDUFB6 NECAB3 NIPSNAP2 NUP42 OR7E156P OSBPL11 OXSM PARG PIGL PIGN PIK3CA PKN1 POLA1
PRRG4 RAD51AP1 RFX7 RPAP3 RPE RPL23AP32 RSL24D1 SECISBP2 SERPINB2 SMAD7 SPC25 STXBP3 SUCO SUZ12P1 TFEC TMEM38B TRAPPC11 TUBA3C TUBA3D UBE2E3 UBE2NL WDR82 WEE1 ZNF140
